Organism: Homo sapiens
Source: Harmonizome dataset LINCS L1000 CMAP Chemical Perturbation Consensus Signatures
Set type: small molecule perturbation
Association: gene-small molecule associations by differential expression of gene following small molecule perturbation
Measurement: gene expression by L1000 assay

Increased expression (6):
SIRT3 NFATC3 XIC RPA4 ZNF350 ELAPOR1

Decreased expression (12):
GAPDH, RPS4Y1, PCNA, NUP85, KDM5D, USP9Y, NLGN4Y, EIF1AY, BTBD3, DDX3Y, PCSK2, TUBA1B

Set: BRD-K49098390
